GSE149468 Fasting-8Hrs Mm Brain
Homo sapiens, Enrichr library Diabetes Perturbations GEO 2022

Study: GSE149468
Set type: genes differentially expressed in disease samples or models against controls
Resource: https://appyters.maayanlab.cloud/#/Gene_Expression_T2D_Signatures

Up-regulated or higher (235):
ZMAT4, ARHGEF11, PKD1, DAGLA, KLHDC10, APPBP2, GNL3L, KRIT1, ARL8A, PCDHAC2, LRP11, HCFC1, CNTNAP1, CHD6, XIAP, ZZEF1, RYR3, PNISR, ACAP2, DGKE, SDCBP, SYT13, NAP1L3, USP11, ATCAY,
STX1A, KCNB1, LENG8, NKTR, NWD2, NAV2, EPB41L3, VPS13C, KMT2B, DCX, EPM2AIP1, HIF3A, SRRM1, SIK3, HECW2, TTBK2, BCR, FRYL, ALG2, CAMTA2, TPR, TNIK, SEMA6D, VGF, PITPNM2,
NEDD4L, GPR158, SERINC5, NOS1AP, SLK, RAPGEFL1, CDK17, APPL1, JMJD1C, TRO, HTR2C, ACTN1, AKAP11, KCNH1, CUL4A, ADORA1, CPEB2, MAPRE3, SYT6, CMTM4, CLCN3, GPR155, CELSR3, MAP9, ABCG4,
ARHGEF12, ANKRD52, NT5DC3, DOCK3, TNKS, ROBO2, ZDHHC17, PEG10, SRGAP3, IGF1R, ARHGAP35, TRIO, SNURF, FYN, NUDCD3, RAB14, TRPM3, MAPK6, UNC79, CDC42BPB, CACNA2D3, CIPC, LYST, ARHGEF7, SLC60A1,
GPATCH8, SLC23A2, CPEB3, PCDHGC5, ST8SIA3, USP19, PUM1, LMO7, KCNQ3, LMO3, PCDHGA3, NOL4, CACNA2D1, ACVR1B, NMNAT2, DYNC1I2, PCDHGC3, ZCCHC14, LRRC4C, SV2A, DTX3, U2SURP, KCNH7, MEF2C, IGSF8,
ACTN2, HECTD1, CPSF6, SV2C, CTTNBP2, NRXN2, CACNA1C, ODF2, GCLC, DUSP11, CHRM1, SPRYD3, TMEM178B, SORBS2, SRCAP, DLG4, BRINP1, CRMP1, RERE, GRIA4, SLC7A8, BRSK2, EP400, LAMP5, ABL2,
NELL2, FBXL20, GNAI1, DHX9, MBD5, TCERG1, DOCK4, TBC1D30, ST6GAL2, NFAT5, KLC2, KSR2, TERT, NDST1, MAN2A2, ACVR2A, SLC1A1, CLIP1, AKT3, SOS1, AKAP8, KMT2A, CAP2, LRP1B, MID1,
MTMR3, ZFHX2, GABRB2, PIP4K2B, CACNA1B, RIC1, CHL1, AKAP5, KCNIP3, TCAF1, DOT1L, TNPO1, FNBP4, ATP2B3, PLEC, DCLK2, RREB1, FAM120C, TENM3, HACE1, PTPRT, PDE10A, SLC4A8, TRIM32, ICE1,
SLC2A13, VPS13A, CNNM1, SGTB, ARHGAP5, TNPO2, RBMX, NAV3, KCND2, LGI1, KCNJ9, RALGAPA1, PANK3, GNAQ, SLC6A6, PPM1L, RBFOX3, HNRNPD, CSMD1, ATE1, PPM1E, RALGPS1, TRIM37, KPNA1, CCSER2,
RRAGD, FMN2, EPHA4, SESN3, NECAB1, RFX3, SBF1, ZSWIM8, ASH1L, MYCBP2

Down-regulated or lower (169):
ABCG5, ACTG2, AGR2, AMY2B, ANO9, APOA1, APOA4, APOF, ATP12A, BARD1, BLK, BST1, CABP2, CAPN12, CBLN3, CCL19, CCR4, CD5L, CD79B, CDHR5, CEACAM3, CEL, CELA1, CELA2A, CELA3A,
CELA3B, CHCHD1, CIMIP2A, CLCA1, CLDN7, CLPS, CLRN3, CNGA1, CPA1, CPA2, CPB1, CRIP1, CTCFL, CTRB1, CTRL, CTSE, CUZD1, CYTIP, DAPL1, DLX3, DMBT1, DNAJC15, DUSP23, DYDC2, ELF3,
ENDOG, EPCAM, EPHA1, ERP27, FBXL22, FGL2, FHL3, FOXA3, FUT1, FXYD3, GATA3, GCM1, GCNT3, GGT1, GJA5, GLOD5, GNG13, GP2, GPIHBP1, GPX2, GUCA2B, HCAR2, HDGFL1, HLX, HOXA5,
HOXB3, HOXC8, HOXD11, HSD17B2, IAPP, IBSP, IGF2BP1, IGSF23, IL2RG, ITGB6, ITIH4, KLHL31, KLK1, KLKB1, LENEP, LRRC17, LYPD8, MALRD1, MAT1A, MC1R, MEP1B, MRPS16, MS4A10, MUC13, MYF5,
MYLK4, NAA38, NAT8, NKX2-3, NME2, OAZ3, PABPC4L, PAX8, PDIA2, PHGR1, PIWIL1, PKN3, PLA2G1B, PLIN1, PNLIP, PNLIPRP1, PNLIPRP2, PNMA5, POLR2K, PPY, PRDX4, PRSS2, PRSS3, PSMG4, PTPRCAP,
REG3G, RIIAD1, RNASE1, RNF222, RPGRIP1, RPL34, RPL41, RUNX3, SERPINI2, SLC15A5, SLC34A2, SLC51A, SLC51B, SLC67A1, SLC6A5, SMIM22, SMIM24, SNAI3, SNRPG, SPAG17, SPC24, SPINK1, STRA8, SYCN, TFF2,
TM4SF20, TMEM256, TMEM38B, TMEM45B, TMEM54, TMIGD1, TMPRSS4, TMT1B, TOMM5, TREM1, TSPAN1, TTPA, TULP1, UBD, UBE2U, WFDC13, WT1, XKRX, ZG16
